Experiment: ZNF142 SIRNA T47D HUMAN GSE79586 RNASEQ DOWN
Species: Homo sapiens
Database: ChEA3 benchmark signatures
Content: genes that go down after a single transcription factor is knocked out, knocked down or overexpressed (GEO study)

Genes (81):
ASPM, THBS1, PTBP1, DHCR24, MX1, KCTD3, IFIT1, TLE5, SQLE, TFF3, SEMA3C, REEP5, GNG11, MT-CYB, OSTC, STOM, OAS2, HNRNPA1, IFIT3, MT-CO3, CDK1, SPTSSB, ANXA6, SERPINA6, RBM25,
MAGED1, ADAR, TMPO, DHTKD1, FADS1, FDPS, CYFIP1, BRI3BP, UHRF1, SMC1A, ERBB3, SLC22A5, RRM2, MAGED2, KRT23, OAS3, HNRNPA2B1, MCL1, MT-CO1, AGR2, NUCKS1, IGFBP5, PTMA, SEC62, OLFML3,
CFB, STAT1, OASL, FLII, ANO6, ACLY, IDI1, FANCI, TMTC3, MT-ND3, MT-ATP6, CD24, PCNA, MPC2, TRIM25, RPL21, MCM4, HSPA8, HSPA1A, TYMS, PRP4K, TSPAN13, S100A6, FUS, PAFAH1B2,
KDELR2, HSPA1B, SRSF2, ATAD2, PIP, KIF5B
